Organism: Homo sapiens
Source: CM4AI KOLF21J CRISPRi Gene Perturbation Atlas, Harmonizome

Up-regulated genes (236):
AAGAB, ACSM1, ADAD2, ADGRG1, ADGRG6, ADH1A, AEN, AGAP2, AK1, AKAP14, ALPG, ALYREF, AMBP, ANGPTL6, ANKRD2, ANKRD6, APOA1, AQP1, ARF3, ARHGEF3, ATP23, AZGP1, BCAT2, BHLHA15, BIN2,
BMP8B, C13orf46, C17orf113, C1orf105, C20orf144, C3orf49, C9orf50, CABP7, CACNA2D4, CARMIL2, CATSPERG, CCDC87, CCN3, CD248, CD79A, CEACAM20, CER1, CGB3, CH25H, CHRNA10, CHRNG, CHST7, CIMIP3, CLDN2, CLDN5,
CLEC2A, CLEC5A, CNDP1, CNR2, CNTD1, CNTNAP4, COL15A1, COPS5, COQ6, COX7A1, CRYAA, CYP3A4, CYP4A11, CYSLTR1, CYSRT1, DGAT2L6, DGKA, DOK2, EDN3, EFNA5, ENPP2, EPHB3, ERICH1, ERICH6B, EZHIP,
FAM25A, FAM9B, FGF4, FMO2, FNDC8, FOLR1, FUT2, GAD2, GALP, GALR3, GBA1, GBP4, GC, GCOM1, GDPD3, GGPS1, GLIPR1L2, GLOD5, GOLGA6B, GP2, GPAT2, GPR151, GPR22, GRIP1, GRM5,
GSC2, GSG1, GTF2F1, GUCY2F, H4C11, HBD, HHATL, HMGCLL1, HTD2, HUS1B, IDI2, IFITM5, IGIP, IL21R, IL2RB, INSRR, ITGB3, ITK, KCND3, KCNK4, KCNK9, KCNT1, KHDC3L, LDLRAD3, LIM2,
LOC124905976, LOC124906892, LRRC24, LRRC40, LYSMD3, MAP1B, MIA, MON1A, MPIG6B, MS4A15, MS4A5, MTCL1, MUCL3, MUSK, MYO7B, NAP1L5, NCF2, NLRP10, NOB1, NOG, NOTUM, NREP, NRSN1, OIT3, OR10A2,
OR13G1, OR52N2, P3H2, PCDHB10, PCDHB4, PCGF1, PDCD2, PEPD, PEX19, PIEZO1, PIGZ, PLA2G12B, PLP1, PLPP5, PNLDC1, PNLIPRP1, PNPLA1, POSTN, PPP6R3, PPWD1, PRSS37, PRSS57, PRUNE1, PSG4, PSKH2,
PYGM, RAB12, RAD23A, RDH16, RGCC, RIIAD1, RNF112, RPIA, SCAMP2, SCGB2A2, SEMA6D, SERPINA10, SERPINA11, SHISA3, SIAH3, SIX2, SLC12A3, SLC22A25, SLC25A38, SLC2A13, SLC5A5, SMIM31, SMIM45, SNAP91, SNF8,
SPAM1, SPATA22, SPDEF, SPINT4, ST8SIA5, STARD3NL, SUPT16H, TAFA3, TAL2, TAMM41, TBC1D10C, TBC1D20, TCEA3, TCN1, TEX38, THEMIS, THTPA, TM4SF20, TMEM86A, TMOD4, TMPRSS3, TMSB15B, TP63, TRAPPC9, TSSK4,
UBA7, WDPCP, ZAR1L, ZMYND10, ZNF267, ZNF492, ZNF512, ZNF541, ZNF549, ZNF665, ZNF891

Silenced gene: ORMDL3
